Organism: Homo sapiens
Source: Enrichr library LINCS L1000 Chem Pert
Set type: genes differentially expressed after treatment with a drug or compound
Resource: https://clue.io/

Up-regulated or higher (65):
- CIB2 (calcium and integrin binding family member 2)
- TCERG1 (transcription elongation regulator 1)
- TSR3 (TSR3 ribosome maturation factor)
- OGDH (oxoglutarate dehydrogenase)
- HIRIP3 (HIRA interacting protein 3)
- TNPO2 (transportin 2)
- HHEX (hematopoietically expressed homeobox)
- SHTN1 (shootin 1)
- BCL2L10 (BCL2 like 10)
- LMAN1 (lectin, mannose binding 1)
- COL4A6 (collagen type IV alpha 6 chain)
- UTP14A (UTP14A small subunit processome component)
- P4HA2 (prolyl 4-hydroxylase subunit alpha 2)
- DCUN1D4 (defective in cullin neddylation 1 domain containing 4)
- LINC01565 (long independently transcribed non-coding RNA 1565)
- CCND2 (cyclin D2)
- BCLAF1 (BCL2 associated transcription factor 1)
- PSMC6 (proteasome 26S subunit, ATPase 6)
- NPM3 (nucleophosmin/nucleoplasmin 3)
- CNPPD1 (cyclin Pas1/PHO80 domain containing 1)
- CDC45 (cell division cycle 45)
- ARID5B (AT-rich interaction domain 5B)
- LHCGR (luteinizing hormone/choriogonadotropin receptor)
- CLDN7 (claudin 7)
- TMEM132A (transmembrane protein 132A)
- SH3BP5 (SH3 domain binding protein 5)
- APOE (apolipoprotein E)
- ZNHIT2 (zinc finger HIT-type containing 2)
- ENDOU (endonuclease, poly(U) specific)
- ZNF79 (zinc finger protein 79)
- TBX2 (T-box transcription factor 2)
- ERLIN1 (ER lipid raft associated 1)
- BAZ2A (bromodomain adjacent to zinc finger domain 2A)
- ATXN10 (ataxin 10)
- CD86 (CD86 molecule)
- KYAT3 (kynurenine aminotransferase 3)
- ATOSB (atos homolog B)
- AGO2 (argonaute RISC catalytic component 2)
- ICAM1 (intercellular adhesion molecule 1)
- PHKB (phosphorylase kinase regulatory subunit beta)
- ABCF1 (ATP binding cassette subfamily F member 1)
- SKP1 (S-phase kinase associated protein 1)
- IKBKB (inhibitor of nuclear factor kappa B kinase subunit beta)
- ABCA5 (ATP binding cassette subfamily A member 5)
- EPB41L3 (erythrocyte membrane protein band 4.1 like 3)
- CA5BP1 (carbonic anhydrase 5B pseudogene 1)
- ZNF787 (zinc finger protein 787)
- CDHR1 (cadherin related family member 1)
- TGFBR2 (transforming growth factor beta receptor 2)
- AQP1 (aquaporin 1 (Colton blood group))
- CAPG (capping actin protein, gelsolin like)
- SGCB (sarcoglycan beta)
- ZNHIT3 (zinc finger HIT-type containing 3)
- CDK16 (cyclin dependent kinase 16)
- ZNF783 (zinc finger protein 783)
- ATP5PO (ATP synthase peripheral stalk subunit OSCP)
- HLA-DRA (major histocompatibility complex, class II, DR alpha)
- MAU2 (MAU2 sister chromatid cohesion factor)
- DNAJC24 (DnaJ heat shock protein family (Hsp40) member C24)
- CDKN2A (cyclin dependent kinase inhibitor 2A)
- ZNHIT6 (zinc finger HIT-type containing 6)
- EMC7 (ER membrane protein complex subunit 7)
- HDGFL3 (HDGF like 3)
- CARMIL1 (capping protein regulator and myosin 1 linker 1)
- COL8A1 (collagen type VIII alpha 1 chain)

Down-regulated or lower (100):
AAGAB, AASS, ABR, ACSF2, ACTB, ADAMTS8, ADD3, ADRB3, AGPAT1, AGR2, AGXT, AKAP13, ANO10, AP3S2, ARHGAP33, ARPP19, ASB4, ATP6V1D, ATXN7L1, AURKA, BABAM2, BAHD1, BATF, BCAR3, BMP7,
BTD, CALCA, CAPN9, CCDC144A, CCL22, CD33, CD4, CD63, CD80, CEBPB, CES2, CHM, CLCN7, CLEC7A, CLN3, CLN5, CMAS, COL4A3, CPNE6, CRYZ, CTTN, CUL9, CYLD, DAG1, DSG2,
EHD4, EIF5A, GATA2, GJB3, GPRASP3, GRM4, GZMB, H2BC8, HBB, HK1, HLF, HLTF, HSPH1, HTATSF1, HTR3A, HYAL4, ICAM3, IFT74, IGF2R, IL16, ITPK1, JMJD7, KBTBD2, KCNK5, KLHL21,
LHX1, LIMK2, LINC00574, LPCAT4, MELK, MSX1, MTCL1, MVB12B, NPR2, NPY, NQO2, NTRK2, OXCT1, PLCB3, PSMG1, PTPN13, RASA1, SKIC2, SMYD3, SNHG20, TANC2, TLCD3A, TP53BP1, ZFAND5, ZNF232

Set: CPC004 HT29 6H-sb 218078-10.0
